Organism: Rattus norvegicus
Source: Enrichr library Drug Perturbations from GEO
Set type: genes differentially expressed after treatment with a drug or compound
Resource: http://www.ncbi.nlm.nih.gov/geo/

Up-regulated or higher (192):
RT1-Bb, Rps2, Gstp1, Pf4, Gm2a, Pabpc4, Eif4ebp1, Ube2j2, Slc29a1, Gnb2, Rps21, LOC688090, Rab7a, Il2rb, Hmgb2l2, Vps52, Gfra2, Defb4, Ppp2r1a, Nucb1, Tubb5, Rps11, RGD1562409, Acta2, Ptms,
Aph1a, Pfn1, Lbh, Kcns3, Rpl21, Olr1469, Mapre1, Tagln, Lgals3bp, Tpt1, Tuba1c, RT1-A2, LOC499182, Rpl15, C1qb, Tmsb4x, RT1-Ba, Rplp0, Rpl7a, LOC501503, Tuba1b, Rpl18a, Nrp1, Fabp6, Lgals9,
Mx1, Cops7a, Pttg1, Colq, Gyg1, Hbbl1, Rpl12, Rpl5, Rpl19, RT1-DMb, Thbd, Sftpc, Ccl5, Msn, Rpl18, Gapdh, Slc25a1, Calr, RT1-Db1, Oaz1, Irf1, RT1-T24-4, Cd53, Rps9, Rpl6,
Cd37, Loxl1, Eef2, Rpl27, LOC499355, Tap1, Hmgcs1, Rbck1, Eln, Eef1a1, Csn1s1, Myh9, RT1-Da, Psmb9, Alas2, Bmp6, Tmbim6, Ddr1, Cyba, Rps15, Bgn, Crp, Bsg, Coro1a, Eif2b2,
Gja4, Nucleolin, Actb, Ftl1, Coro1b, Timp1, LOC100366233, Ca3, Rpl26, Rps12, LOC100361879, HBA1, Tmsb10, Cdk4, Ldha, Mx2, Hbb-b1, RT1-DMa, Pkm, Pitx3, Rpl19l4, B2m, Rt1-ec2, mt-Co3, Tpm4,
Gdi1, mt-Nd2, LOC100365106, Rps10, Arf1, Cfl1, RT1-CE15, Pecam1, Eno1, Rpl17-ps1, Atp6v1b2, mt-Atp6, RT1-CE16, Actg2, Arpc1b, H3f3b, Eaf1, Rpl23a-ps20, Anapc5, mt-Co2, Rpsa, OLR1696, Hba-a3, LOC100363106, S100a9,
Bin1, Vcp, RT1-A, Pola2, Acot7, LOC361942, Rps18, Tkt, Lcn2, LOC257642, Abcd3, Pla2g2a, Actg1, Serinc1, Lyz2, Akr1a1, Ppia, Prdx2, mt-Nd5, Myo1c, Apoe, Calcrl, Ngfr, Actn4, Med25,
Rpl28, Bax, Cd74, Syngr2, Psap, Lgals1, Col1a1, LOC100362110, Mvp, Ap2s1, Sftpa1, RT1-Cl, Ly6c, G6pd, Psmb8, Tnfrsf1a, Flot1

Down-regulated or lower (406):
Acadm, Tacstd2, Hnrnpa2b1, Cltc, Mrfap1, Lipa, Psmb4, Rpl10a, Ndrg2, Capns1, Itm2b, Cnn3, Ppp1cc, Rps8, Ssr3, Postn, Sftpb, Myl12a, Rpl4, Calm2, Kdr, Ahnak, Lama3, Ctsd, Ndufa8,
Cebpb, mt-Cytb, Rnase3, Pnrc2, Alb, H2az2, Sdcbp, Serpina3l, Raf1, Mpc1, Cyp4b1, Ppp1cb, Uqcr11, Rab10, Rps4x, Hspa8, Trappc6b, Cbfb, Ryk, Ptprm, Rpl37, Vim, Hspa5, Rheb, Cxcl3,
Canx, Trim8, Kng2, Lyve1, Slc3a2, Atp5pf, Rps29, Pmepa1, Psma4, Serinc5, Nfkb1, Ppp2cb, Rpl39, Cd59b, Ces1d, Gng5, Pgrmc1, Tmem47, Higd2a, Sem1, RT1-CE12, Oat, Ywhah, Ube2b, Map1lc3a,
Tmem59, Atp1b3, Snrnp70, Ginm1, Klf9, Xdh, Rnf130, Rps24l7, Tjp1, Igf2r, Use1, Sec62, Ezr, Erp29, Serinc3, Cd9, Ndufb9, Ybx1, Mdh2, Ttr, Nxf1, Mfge8, Cfb, Rpl31, Morf4l2,
Tcp11l2, Becn1, Tspan3, Atp1b1, Pja2, Atp5pb, Rplp2, Hsp90ab1, Slc25a5, Pdpn, Hsph1, Ctbp1, Aldh1a1, Cd151, Atp5pd, Ivns1abp, Arf4, Ndufc2, Eed, Fth1, Serpinb9, Serpina3c, Cyp2b1, Rap1b, Gsta4,
Churc1, Rpl41, Cct3, Rpl36, Rab5b, Rpl11, Atp5po, Hspd1, Gpx4, Grb10, Sik2, Tpi1, Icam1, Dync1h1, Rup2, Rps19, Anxa2, Ccnl1, Atp5f1a, Scnn1a, Gabarapl2, Ndufb10, Hsd17b4, Mrpl52, Rps23,
S100g, Rpl22, S100a10, Mgst1, LOC362795, Psat1, Rps27a, Cdc42ep3, Tuba1a, Igfbp6, Myadm, Ephx1, Hspe1, Ncoa4, C4b, Sparcl1, Paics, Bex3, Psma6, Eef1a1l2, Gng10, Csde1, P4ha1, Rps15a, Cryab,
Pdha1, Mgp, Dock9, Gnb1, Alpl, Ptprf, Pmp22, RGD1564318, Prnp, Capn2, Ctsh, Fbln5, Rps25, Ager, Rab11fip3, Eif4g2, Tomm20, Maob, Coxfa4, Col4a5, Mtarc2, Slc25a3, Scnn1g, Sec14l3, Cnbp,
Vps29, Ctsb, Atp5f1c, Aurkaip1, Pnn, Myl12b, Hyal2, Alas1, Cox5a, Igkvl5, Scgb1a1, Rps3a, Cyp26b1, Cxcl14, Gsta1, Spint2, Hsp90aa1, Cd48, Ndufb3, Fasn, Nr1d2, Cd36l1, Rps3, Gde1, Col5a2,
Cyp2c7l1, Taldo1, Vamp3, Timp2, Rpl23, Dnaja2, Ywhaz, Myl6, Cyp2c7, Tf, Sftpd, Ubxn1, Rabac1, Cst3, Pdia6, Gucy1a1, Pttg1ip, Esm1, Cyb5a, Gns, Plekha1, Tc2n, Plat, Tspan8, Lamp2,
Sod1, mt-Nd1, Rpl8, Fabp5, Naca, Zfp36l1, Lta4h, Srsf11, Il18, Anxa4, HIAT1, Zfand6, Atp6ap1, Dcn, Cyp2b2, Spon1, LOC100363671, Rps26, Prdx6, Kank2, Ppt1, LOC100362543, Xrcc5, Tmed2, Matr3,
Rps27l, Rpl14, Klf4, Acly, Ctsl, Anxa5, Pla1a, Wdfy3, Ptk2, Crip2, Ndufb4, Nfkbia, Ndufb8, Sod2, Dynlrb1, Fcgr2al1, Rps16, Selenop, Gnai3, Atp5f1e, Capza2, Dnaja1, Itgb1, Rpl35, Hibadh,
Slco2a1, Hspa1a, Ywhag, Rpl13a, Gucy1b1, Stk38, Ddx3x, Nudt4, F3, Ly6al, Cstb, Gpx1, Tma7, Lemd2, Scd, Rpl17, Hp, Pam, Id1, Cox4i1, Fmo1, Gpc3, Fau, Mgst2, Tsc22d1,
Ackr3, LOC100363434, Cox6a1, Zranb2, Ywhab, Aqp5, Sdha, Cdo1, LOC683399, Mdh1, Cyb5r3, Lmna, LOC100362049, Sult1a1, Nek7, Ndufa5, Hnrnpf, Itga1, Lpl, Dab2, Vezf1, Spry1, Cycs, F2r, Hspb1,
Dnajb1, Ifitm3, Cox7b, Cox6b1, Papss1, Nckap1, Sh2d4a, Ss18, Nedd8, Agrn, Cyp2c22, Uba52, Rgcc, LOC100361259, Ptp4a1, Dock8, Ly6i, Muc1, Snrpel1, Cdc42, Cr1l, Rps14, Nphp1, Per2, Psma2,
Tcn2, Cyp2e1, Sdc1, Sdc4, Sptan1, Anxa1, Stmn1, Epcam, Ace, Ubc, Ndufs5, Tns3, Rack1, Ptma, Gabarap, Myl6b, Krt19, Schip1, Cox7a2, Hnrnpk, Rps17, App, Rpl36al1, Cd81, Echs1,
Efemp1, Rhob, Ctdsp1, Btg1, Dynll1, Ighg1

Gene set: alitretinoin DB00523 rat GSE3952 sample 2674
Study: GSE3952
